GSE216043 3 V 0 CISPLATIN HUMAN
Homo sapiens, Enrichr library RummaGEO DrugPerturbations 2025

Study: GSE216043
Set type: genes differentially expressed after treatment with a drug or compound
Resource: https://rummageo.com/

Up-regulated or higher (457):
AKAP13, ARID3A, DGCR8, SCAI, PTBP1, ARHGDIB, EDA2R, FTL, IGF2BP1, MIURF, CCDC92, TOX2, EPOP, RBBP4, MKNK2, SLC25A21, CSF1R, SUSD6, MYL9, RARB, GGCX, PSEN1, HIPK1, CSRP3, ZNF512,
AMOTL2, AAK1, PLAT, DRAXIN, COL1A1, PHLDA2, CCAR1, ANK1, WSB1, POPDC1, ELF3, NEURL4, CDC5L, ZSWIM8, HAND1, YAF2, GJD3, MLLT11, GFRA2, USP34, ZNF664, RPL22, WBP1L, PLXND1, PPP1R42,
ACKR3, ZSCAN5A, CSK, INPP5D, ADAM18, PCLAF, HOXA5, HEXB, ASAP1, FXYD3, NANOG, CDIP1, HES2, ARL10, MAFB, LIMCH1, SLC4A11, SSR1, TM7SF3, ABCG2, NMT2, SERPINB5, CYFIP2, PDLIM1, LMNA,
HDGF, ANKRD53, TMIGD2, TIGAR, S100A3, TBXT, MED13L, SERPINE1, PCGF2, SLC43A2, MAPK13, POLH, BCL2L1, FTH1, ATP6V0C, FSTL1, U2AF2, DYNLT4, BCL6, SLC2A1, RUNX3, OSBPL3, TTF2, SMAD6, MOV10,
DSPP, KMT2C, SHTN1, EZH2, BAHCC1, PIK3R6, SBSPON, SLC5A6, FETUB, BMP7, GLE1, PSMF1, PTPN14, ECM1, ARL8A, SQSTM1, GLUL, IGF2BP2, PLAC8, SLC11A2, SMARCC2, TARDBP, HOXB5, UCN2, IL32,
LGR6, ZBTB38, SMCHD1, ACHE, SMAD5, HOXC11, BEND6, LZIC, MICALL1, GALNTL6, PCDH7, CUX1, CALD1, SNAI2, MBNL2, WLS, SRXN1, DNMT1, NHLH2, SULF2, CCND1, MSX1, SPATA16, POU3F1, CMTM3,
FAM184B, TPST2, PLCD3, HDGFL3, ATG2A, FHL2, HNRNPR, LUZP1, ACTG1, CD180, COL6A1, TMEM258, PITPNM3, BROX, ENAH, INKA2, BCCIP, GPR35, RBM15, GPR37L1, SERTAD1, REP15, LYPD1, PADI4, TMEM184A,
GPRC5A, NR2E3, SMAD3, EIF4G1, CDH24, IL27RA, LOC102724023, GBX2, UBE2B, RRP12, RAMACL, PPP2R2C, UFD1, MSX2, ZNF488, YES1, CCL22, PCDHAC1, ADGRG1, IER5, PRSS23, KIAA1549, DUSP5, NSD3, SERPINE2,
PSMD11, KCNH1, KRT18, DDB2, RBM25, NKD1, GRIN3B, DDX5, METAP2, HRAS, PCBP2, CTSB, SLITRK4, KRT80, PPP3CA, IRF2BP2, C16orf46, RNF40, ZMAT3, TNFAIP2, SCNN1A, ZFHX3, SKAP2, MMP14, COL2A1,
MCM7, SP5, NECTIN4, CDPF1, PXDN, MYO9B, NECTIN1, RXRA, TGFBR3, HOXA10, TSEN34, NPC1L1, FMO3, SDC4, TRIP12, GSR, NIPAL3, HOXA3, EZR, PHEX, FLNC, ZIC2, USP48, EVX1, JUND,
ARL4C, MSGN1, CFAP144, EIF5, SLC52A1, RAB31, EI24, PPY, LRP8, MRGPRF, FOSL1, ISYNA1, SLCO3A1, MDM2, EEF1G, HOXA2, KRR1, ARRDC3, SEC14L4, FGD2, PANK4, NEFL, TMEM86B, FBXW7, PROCR,
PMEPA1, CCT3, FOXO3B, BORCS8, TSPAN14, PGM1, LDLRAD2, PLXNB2, CAV1, SKIDA1, PHLDA3, TFEC, DDX23, NQO1, ACTA2, CANT1, USP3, TGM1, DCUN1D1, TNIK, GRHL3, OR2H2, CHST15, AMIGO2, KCNC4,
UNC5B, NACC2, POLR1A, FBLN5, LRIG3, GH2, ARHGEF26, HOXA11, PLEKHH3, GRK5, ANKRD33B, C11orf58, LAMC1, FBLN2, PARP15, KRT8, GRIK5, VIPR2, MIXL1, RHOC, DGAT1, ZDHHC18, METTL8, ZFP36L2, SHROOM2,
MMP2, GABRD, S1PR2, RGS5, WDR1, HOXA9, PLK2, AHDC1, ACTN4, TBX3, NBPF26, NUDT3, TFRC, PRTG, LRRD1, SDC1, GEMIN4, TEAD1, LEFTY1, HOXC6, HEBP2, ADAMTS1, KAZN, LMOD2, ABCC3,
HEXIM1, NEXN, PLEKHO1, CHRNA4, PPP1R15A, CDC42BPG, TRAF4, SP6, PXYLP1, BEST1, ASB6, UNC45B, FAM161A, WNT4, CHAF1A, EIF3B, HOXA13, ZNF618, DMWD, SLC2A3, SLC19A3, LRP10, CADM1, KCNH8, PHACTR3,
CELF2, CLDN15, LY6K, LTO1, TOMM22, RRM2, BBS9, FABP3, CHRD, SERPINB8, GPC4, GADD45A, RRM2B, PDE1B, JADE2, ITGB1, TMEM236, CDX2, VWCE, RBM14-RBM4, ALX4, SCX, MCAM, ASPH, NODAL,
TECTA, NACAD, PI4K2A, NKTR, TMEM245, ENO1, TMEM40, IL6, IDH3A, RAB11FIP1, KIAA0930, RGS16, IRF1, RPS19, ARHGEF40, RBM17, SRSF1, LAPTM4B, ZNF562, CTSV, STON1-GTF2A1L, NUAK1, RAP2B, DEK, GK5,
HOXB7, UBASH3B, CLK3, KLLN, DNAJB1, LRRC37A3, BCAP31, PTAFR, CISD3, RNF168, SPANXA2, CCP110, PTDSS1, FDXR, LAPTM5, NKX1-2, CLDN4, PPM1D, HOXA1, CLIP4, IFI27, CRYBG2, EPS8L2, PDE4C, ALDH7A1,
ENOSF1, LUC7L3, PLK3, NELL1, HEG1, MXI1, WFDC2

Down-regulated or lower (392):
PHGDH, SLC35A5, B4GALT1, CAMLG, SIRT5, ZRSR2, GABRR1, TUBB2A, TEF, RCN1, BEX5, IL15, RBMX, CENPE, TEKT3, RNF180, MXRA7, DPYSL3, MT1F, MAGED1, PDGFRA, RPS6KA2, TTC19, TMEM18, GPX8,
CD24, EIF1, WDHD1, KAT14, NHSL1, H1-3, EPRS1, MTA3, DDN, MCRIP2, TTC39B, AURKA, NPM1, SMAP1, AUTS2, GTSE1, CDKN3, NUDT7, KIAA0319L, ZNF676, TRIM24, RND2, ACOXL, MECR, SMIM19,
MT1E, BST2, FGF4, OLFML3, REEP6, VENTX, GAD2, CYP2R1, TBC1D23, MCCC1, UBE2S, CMKLR1, SNX5, SNAPC1, RAB39B, RNASE12, PGK1, SENP2, PIPOX, SGO2, PCBD2, HUS1, CERT1, GOPC, SELENOH,
SLC3A2, FGD4, TRPC4AP, TMEM14C, UBE2D3, ANAPC1, POLR1B, MARS1, OSGEP, EDNRA, EPHA1, ZNF518A, ERGIC1, TUNAR, GABRG1, PSRC1, DDR2, SCG3, USP32, SCD, GRM7, SSR4, OTX2, GPT2, H3-3B,
UQCC5, PAWR, PTN, KIF1A, IFITM3, HLA-A, BLOC1S1, SNRPN, LIN28A, MALSU1, FOXH1, TACC2, EMC2, SARS1, PPM1H, DUT, ODAD4, HRK, SMARCA2, PTPN5, PKN1, ABCA4, TAF7, A1BG, STK32C,
CARS1, NIBAN1, SLC1A5, MYOZ1, VSIG2, DDX43, G0S2, FGF19, SUB1, HEY2, ADH5, DEPDC1, RASSF4, RPL22L1, C11orf71, RNF41, COPS5, PRSS8, PIMREG, NDUFAF2, PHLDA1, YARS1, CUL4B, PLK1, FYN,
VSIG10, FBXW4, L1TD1, SMC4, DPPA4, GFPT1, H4C15, LDHD, HSD17B11, PHKA1, IGSF21, VCAN, RESF1, SOX14, KIF2C, PPM1B, ZNF697, CENPA, KAT7, H2AJ, RAD21, NCOR2, PALM2AKAP2, ZNF385D, RHOT1,
TXNIP, UNC13A, PSAT1, PLEKHA5, FIMP1, CTDSPL, TDRP, JDP2, DTD1, GGCT, CCDC59, ANLN, BPHL, PLAAT3, USP45, JARID2, KDM4A, KLRG2, RAB3GAP1, TXNDC12, ZNF598, FBXO36, MCM6, PCBD1, GKN1,
SEMA6A, TMEM170A, LMO4, BCAT1, ZNF90, AADACL3, LASP1NB, PCDH18, S100PBP, RHNO1, HMMR, TARS1, GYG1, PSPH, RASGEF1A, NBDY, LARS1, CBX4, ZNF875, CHURC1, CALM3, KPNA2, PYCR1, NSUN7, MAL2,
SOX2, GRB10, PRICKLE1, CBR4, ZCCHC9, NDC80, ATP8A2, GARS1, SLC38A1, SYT6, ARL6IP1, NSMAF, FZD5, HMGN1, SLC5A2, TRIM26, LOC102724560, DSCAM, CPHXL2, SLC7A11, NCBP2AS2, CFAP97, MEF2B, MYO10, PNPLA4,
FGFR4, TMEM154, USP7, EID1, RADIL, NDUFAF7, PTGES3, MT1H, USP44, WDR5, HADHA, DDIT4, EIF2S2, RNF187, DPM3, MTMR11, FRAT2, SSB, GGNBP2, LRRN1, ATF7IP, ANKRD11, MTHFD2, LARP1B, ITSN1,
SAYSD1, MRPL58, RAN, TRIB3, CENPH, ASS1, MMAB, BNIP3, FAM221B, ASH2L, ATPAF1, RPL37, PSIP1, TCF7L1, VLDLR, UBE2V2, COPZ2, SEPHS1, PCK2, STX16, TRDN, CDC20, SHMT2, WDR55, CD320,
UACA, SLC16A12, BUB1, FKBP3, BIRC5, BARD1, ADSS1, DNASE2, HS3ST3A1, MARCKS, AARS1, STC2, EIF4EBP1, MS4A12, SCGB3A2, RSL24D1, POLI, ASNS, SLFN12, COX18, ENPP1, TBC1D5, AMPH, LARP6, SEPTIN6,
UGP2, SYNE4, NPRL3, RCOR2, AKNA, SCARF2, ASF1A, TRIML2, OSBPL5, ZNF749, JADE1, CALCOCO2, SMDT1, PLA2G3, R3HDM2, PRDX2, RFLNB, CACNA2D2, ZBTB3, ZNF208, AGL, CDC14A, DGCR6L, ARTN, ZNF483,
AFG3L2, MTRES1, ADD2, SKA2, EXOSC7, NFE2L1, TSC22D3, GPR162, DMAC1, AASS, SOX21, HJURP, ZBTB10, TFB1M, BICD1, USP22, C13orf42, PURA, COA5, DDIT3, SELENOI, ESRP1, NKAP, CREG2, GOLPH3L,
SMIM10L2B, LPAR3, CNOT6L, DNAJC24, PHF14, ANK3, QKI, XBP1, UNC93A, PSPC1, OLAH, ZFP3, ZIC3, HAX1, PPP3CC, MPP3, CAAP1
